Organism: Homo sapiens
Source: Enrichr library Table Mining of CRISPR Studies
Set type: hits from tables of published CRISPR screens

Genes (9):
BMS1, DKC1, PARN, RMRP, RPL10, RPS14, RPS20, RPS23, RPSA

Gene set: Ribosomopathy functions human genes, PMC6710477 (Table1)
Study: PMC6710477
